# GSE200352_9_v_8_pparg_mouse

Organism: Mus musculus (genes given as human orthologs)
Source: Harmonizome dataset RummaGEO Gene Perturbation Signatures
Set type: gene perturbation
Association: gene-gene perturbation associations by differential expression of genes across RNA-seq samples from NCBI GEO
Measurement: gene expression by RNA-seq

f n c liver gender female control mouse diet high fat (18 weeks) followed 16 weeks cholestrol fructose disease state non alcoholic steatohepatitis vs n ko liver gender male hepatocyte specfic ppargamma 16 weeks high fat diet (18 weeks) followed cholestrol fructose disease state non alcoholic steatohepatitis (RummaGEO, )

Increased expression (323):
ABCB10 ABCG2 ABHD13 ACOX2 ADH4 AGXT2 AKAP9 ALAS2 ALDH16A1 ALKBH5 ANTXR2 APELA API5 APOB APOC2 AQP4 ARHGAP26 ARHGAP35 ARHGAP42 ARHGEF19 ARL5A ARL6IP1 ARMC8 ARSG ASTE1
ATG16L2 ATP11B ATP13A3 ATXN7L3 BARHL1 BDH2 BIRC6 BLMH BLTP1 BTAF1 C19orf33 C1orf115 C2CD2 C5 C6 C8A C8B CAMK2B CAPN8 CBFA2T2 CBLN3 CCDC25 CCDC85C CCSER2 CD82
CDH15 CDK17 CHRM3 CIAPIN1 CITED2 CLN5 CMTM6 CNOT1 CNP COL5A3 COMT COX19 CPSF2 CRYBG1 CRYBG3 CRYL1 CUL1 CYP2R1 CYP2U1 CYP7B1 DAGLB DCAF10 DDX19B DEF8 DEPDC7
DICER1 DPY19L1 DST DTWD1 EFR3A EIF4H ENPP3 ERC1 ERGIC2 ETHE1 ETNK1 EVI5 EXOC5 EXPH5 F2R FAABTP FAM124A FAM131C FAM135A FARP2 FBXO28 FBXO9 FBXW7 FHIP1B FYB2
G3BP2 GAPVD1 GAS2 GAS7 GBF1 GCC2 GLYR1 GMPS GPC1 GPSM2 GRB14 GSPT1 GTF3C4 HABP4 HCRTR2 HECA HECTD1 HERC4 HHEX HS3ST6 HUWE1 IKBKG INPP5B INPP5F INTS15
INTS6 IPO8 IQCC KALRN KAT2B KCP KCTD20 KCTD7 KCTD9 KIAA0232 KIF13B KIF1B KLHDC10 KLHL2 KMT2C KPNA4 LAD1 LAMA3 LARP4 LARP4B LASP1 LATS1 LGALS8 LIG4 LIMD1
LMBRD2 LRIG1 LYST MAP7 MAPK1IP1L MAPKAP1 MAPT MARCHF8 MB21D2 MCTP2 MFN1 MOB1B MOB3B MOCOS MPPE1 MYH10 NAA25 NALF2 NANP NCAM2 NDC1 NDST1 NECAB1 NEK7 NET1
NHSL3 NIPA2 NOL8 NOX4 NPLOC4 NT5DC3 NUCKS1 NUDT4 OLFM3 OMD OSBPL8 OTULIN OXR1 P2RY2 PACSIN3 PAFAH1B1 PARD3B PARP12 PDE12 PDPK1 PDS5A PELI1 PERP PGAP1 PHF20L1
PHLDA2 PHLDB3 PIK3R3 PKP4 PLCG1 PPARG PPFIA1 PPP1R9A PPP4R2 PPP6R2 PRDX5 PRKAR2A PSMA4 PSME4 RAB21 RAB38 RABEP1 RANBP2 RARRES1 RASSF8 RBBP4 RBM24 RDH10 REPS2 REV3L
RLIM RNF10 RORA RPUSD3 SBNO1 SCARA5 SCP2 SCYL3 SDR9C7 SEC16A SELENOF SERPINA12 SESN3 SETDB2 SETX SLC19A3 SLC20A2 SLC25A17 SLC30A2 SLC30A5 SLC30A9 SLC35A3 SLC35D1 SLC35E3 SLC35F2
SLC41A2 SLMAP SMLR1 SMPD2 SNRPN SOCS7 SOX13 SPPL2A ST3GAL3 STAP1 STEEP1 STRBP SUSD4 SYNE4 TACO1 TADA2B TBCEL TBCK TCAIM TCF20 TCP11L1 TIMM29 TLE3 TMCC1 TMEM243
TMEM250 TNFRSF1A TNRC6B TOR1AIP1 TOR1AIP2 TPMT TRAM2 TRAPPC10 TRIM2 TRIP11 TRIP4 TTBK2 TTC39C TTC7B TULP4 TUT7 TXNDC11 TXNRD1 UBR5 UHMK1 UNKL USP24 USP33 USP34 USP38
USP47 USP9X VKORC1L1 VPS13B VPS13D WAPL WASHC2C WASL WDR26 WDR37 XBP1 XDH YTHDC2 YTHDF3 ZBTB33 ZBTB41 ZFHX2 ZFHX4 ZHX3 ZNF597 ZNF652 ZNF667 ZNRF2

Decreased expression (194):
ABCB9, ABCC3, ABCC4, ABCD2, ABHD2, ABHD6, ACAA1, ACOT13, ACOT6, ADGRG2, AGGF1, AGT, ANAPC5, ANKRD2, ANKS1A, ANO8, ARAP3, ATP6V0D2, B9D1, BBS12, BICD1, BKGD, C22orf23, C8orf88, CA2,
CAVIN2, CBLB, CCHCR1, CCND1, CD36, CD81, CD99L2, CDCA7, CFAP96, CFB, CNST, CORIN, CRAT, CSMD3, CTSC, CYP17A1, CYP46A1, CYS1, DHX40, DIO1, DMRTA2, DSC2, DZIP1, ECI1, EHHADH,
EIF2S3, ENHO, EPHB6, ERMP1, EVC, EVC2, FAM110C, FAM117A, FAM180A, FAM89A, FAU, FCGRT, FGL1, FMO2, FUT8, GAA, GAL3ST1, GALK1, GALNT2, GDF3, GLOD5, GNG11, GOLM2, GPAT3, GPR27,
GPRASP3, GPRC5B, GRN, GRPEL2, GUCY2C, HEXB, HIP1R, HK2, HLCS, HMGCL, HMGN2, HSDL2, HSPA8, HSPB1, HYCC1, IDH2, IP6K3, IQSEC1, ITIH2, ITIH4, JAK3, JAZF1, KBTBD11, KDM5C, KDM6A,
LAPTM4B, LEPR, LEPROT, LGALS1, LIMS2, LRATD2, MAFF, MAN2A2, MAP1LC3A, MAPRE2, MGP, MGST3, MKNK2, MLLT3, MLXIP, MOGAT1, MTHFD1L, MYH7B, NAGK, NEIL2, NIPAL1, NMT2, NT5E, NTRK1, NTRK2,
NUCB1, OLIG1, OSBPL5, PAQR6, PC, PCK1, PCP4L1, PDE4A, PER1, PEX11A, PHLDB1, PIGP, PITPNM2, PLA2G6, PLAAT3, PLIN4, PLTP, PNMA8B, PPP1R3G, PROM1, PTGFR, PYCR1, PYGO1, QPCT, RAD51B,
RASSF4, RCAN2, RCN2, RGS16, RIBC1, RIMS4, RPL7, RPS13, RSPH4A, RTL6, RUFY4, SCN2A, SGPP2, SH3BGRL2, SIT1, SLC16A7, SLC39A5, SMIM8, SSH3, ST3GAL6, STX2, STXBP2, SULF2, SULT4A1, TBC1D8,
TCN2, TENT5A, TLNRD1, TLR5, TMC4, TMC8, TMEM98, TNR, TPM2, TSR2, TTC3, UNC119, USHBP1, VLDLR, VNN1, WSB1, XRCC3, ZFP28, ZFTA

Study: GSE200352
Link: https://rummageo.com/term-search?q=GSE200352
